Organism: Homo sapiens
Source: Harmonizome dataset LINCS L1000 CMAP CRISPR Knockout Consensus Signatures
Set type: gene perturbation
Association: gene-gene associations by differential expression of gene A following perturbation of gene B
Measurement: gene expression by L1000 assay

Increased expression (249):
RPS4Y1, E2F2, LGALS4, VDAC1, CCNB1, TFF1, KLF4, ACKR3, TYRP1, ADM, KDM5D, CD36, KLF6, RTN2, THBS2, RAB11FIP1, EIF1AY, MUC2, DDX3Y, RGS5, TBC1D31, DMTF1, NRCAM, SCN3A, INSM1,
CD1B, DCT, TMSB15A, SLC25A46, USP9Y, APOLD1, SH3TC1, MAGEA3, DERA, ITPK1, FHL1, CCP110, SRSF5, FABP6, SLC25A6, EDN1, MAP7, CRIP1, F2RL1, CD1E, NPIPB3, MAGEA12, KLK11, IER5, CRK,
GPX2, CPS1, FAR2, H3-3B, VWF, PTHLH, ENPP2, FOXN3, EIF5A, ERAP2, PELI1, NOP53, KLF11, PKP1, AKR1B10, CALML3, CHRNA3, EEF1A2, RPL14, TFF2, ZNF721, VNN1, BTF3, LRP4, INHBB,
DUSP22, NPTX2, TM4SF4, CEACAM5, PGF, IFI6, DSG1, HNRNPH1, PPP1R15A, OSTF1, STK10, ANGPT2, CD55, ENPEP, CTSV, SCAND1, DNTT, H1-10, PDE10A, SKIC8, CA6, EIF3H, FGFBP1, EIF2S3, CASP2,
ST18, YBX3, REG1A, SUPV3L1, RNH1, PROM1, HSPH1, PPA1, MVP, HMGCS1, CD93, SPINK4, ASS1, FABP5, PLCB4, ZNF451, CRABP1, HSD17B2, UBE2S, ADAMTS5, TKTL1, NTS, SIX3, SCGB2A2, OPHN1,
ZMYM2, FBLN2, FKBP5, NSG1, MID1, TAGLN2, TPPP3, CDH5, KLK5, FH, CDH17, CRYBG3, LDLR, FGFR1, BMP7, REG3A, PTTG1, CTNNB1, TTTY15, MAB21L2, TFF3, HNRNPL, MME, TGM3, DSC2,
HILPDA, F12, SLC25A3, TIMM9, ASCL1, MCM2, VCAN, ZFP36L2, BAALC, TNNT1, LZTFL1, CHGB, MUC5AC, SLCO4A1, TMEM74B, ATP2A3, EPS8L3, TXNIP, HSPA6, MRPS16, PABPC3, CDSN, MTSS1, KLK13, RNASEH2A,
PIEZO2, FXR1, ABCA5, DDX5, CMAHP, PTP4A3, COXFA4L2, CCDC88A, S100A7, NDRG4, DNAJB1, UQCRC2, B4GALT6, MBOAT7, GJA1, RBM34, JUND, DDX42, PKIA, SERPINB5, PCBP2, EIF4B, NOL3, ZNF586, GMPS,
SI, AOX1, CRCT1, DUSP10, EGFL7, CXCL5, CHGA, ADA, C14orf132, H1-4, CAMTA1, TMEM100, PRPSAP1, CALML5, ZNF706, ANGPTL2, DEFA5, ESD, ATP10B, PARN, ACTA2, XYLT1, PSMC5, IRF7, EIF1,
HEY1, CCND2, RGCC, CHMP2A, SMAD2, JAM3, ZFHX4, FRMD4B, TPX2, DDX17, ZNF165, CLIC3, GSDMB, SGCG, EHHADH, SPEN, KRT23, HEBP2, OAS2, PRR11, TM4SF20, NOTCH3, LAMP3, MYRF

Decreased expression (248):
LTF, NIBAN1, COL4A5, CLU, WT1, XIC, SELENBP1, MMP7, MT1F, LTBP1, CHI3L1, CFB, WFDC2, CD9, CXCL9, MICAL2, MMP9, BASP1, XK, PRDX2, BTG2, ZFP36L1, TFPI2, TXNDC9, MAOB,
CSGALNACT1, CFI, ALOX5, ABCC4, CLC, CADPS2, CYP4B1, DEFA4, SLC39A8, CXCL11, RNASE1, PPP1R3C, MT1E, CCL2, MS4A3, ALAS2, CITED2, SERPINI1, SEMA4C, SLPI, PDGFC, GZMA, CCL4, CEACAM6, CRISP3,
CCL5, STK26, VCAM1, CST7, MT1M, CSRP1, CCL19, NUPR1, LRRC17, STK17A, RAP1GAP, ALOX5AP, KRT18, DMTN, XPO7, ID1, PRKAR2B, BPI, PLAT, SLC15A2, TPBG, IL2RB, GZMK, TNS1, NME4,
LEPROTL1, CEACAM8, SLCO1B3, NR2F1, PPM1H, PSAT1, ACSM3, AHSP, KLHL2, SYT1, CSF2RB, MT1G, SEC62, LAPTM4B, IL6ST, HAMP, EPHX1, ARNT2, PLBD1, TNFAIP6, S100P, PSPH, G6PD, DCUN1D4, CD74,
LPAR1, TACSTD2, COMT, CA2, SLC75A1, MPZL2, C3, BIRC3, SLC4A1, UBE2J1, PDGFRL, DHCR24, CETN2, ATP6V0E2, KLRB1, CBS, ST6GAL1, HLA-DPA1, WWTR1, CXCL10, POU2AF1, PLAAT4, GNE, GPRC5A, GOLM1,
CCL13, TOB1, ITGB2, FAM171A1, SEPTIN10, RASGRP1, TWSG1, GFOD3P, LYPD1, NPY, PDGFD, RIDA, SRGN, GPR65, TOX3, TPSAB1, TNFAIP8, CYP2B6, TYROBP, BPGM, SC5D, EMP3, SLC7A5, RGL1, FOLR1,
SEMA3C, NAT1, DYNLT1, SLC35F2, CTSG, ABCC3, TLR3, DCLK1, IPCEF1, SLC30A1, LRIG1, BCL2A1, C1QB, CSTA, MPO, PDZD8, NR2F2, JCHAIN, CPA3, S100A9, ACSL3, PON2, HNMT, UBL4A, CDS1,
AZU1, TSPAN1, AKR1B1, SORBS2, OSMR, ERLIN1, HBD, MED21, BMPR1A, MFHAS1, STOM, PPP3CA, COTL1, CHKB, CDC42EP3, DLD, SLCO2B1, DNAJA3, C1S, BLVRB, GCLM, C3AR1, MDK, ADIRF, MECOM,
ADH5, LTB, FUCA1, NKG7, UXS1, RBM38, TASOR2, OBSL1, UGDH, TSPYL1, SIAH2, PYGL, NELL1, TIMP1, MET, ASF1A, NSDHL, TMEM50B, TOM1L1, ESYT1, NFATC3, SLC25A4, BEX3, FGG, RNASE3,
REEP5, ATP6AP1, LEF1, ZFPM2, RAP2C, CPOX, BNIP3, STEAP3, EDRF1, STEAP1, SPART, EMD, PIK3R1, RGS4, PRF1, TCEAL9, TM2D1, SAMSN1, IL7R, CNN3, MINPP1, GALNT11, CNIH4

Gene list: GSS
glutathione synthetase. Glutathione is important for a variety of biological functions, including protection of cells from oxidative damage by free radicals, detoxification of xenobiotics, and membrane transport. The protein encoded by this gene functions as a homodimer to catalyze the second step of glutathione biosynthesis, which is the ATP-dependent conversion of gamma-L-glutamyl-L-cysteine to glutathione. Defects in this gene are a cause of glutathione synthetase deficiency. [provided by RefSeq, Jul 2008] (NCBI Entrez Gene Database, 2937)
Link: https://ncbi.nlm.nih.gov/gene/2937
